Organism: Homo sapiens
Source: Enrichr library LINCS L1000 Chem Pert Consensus Sigs
Set type: genes differentially expressed after treatment with a drug or compound
Resource: https://maayanlab.cloud/sigcom-lincs/#/Download

Up-regulated or higher (248):
CKAP2, KCTD12, ZNF107, SLC6A8, CDC42, MYBL1, ZBTB18, PUS3, SLC24A3, SORL1, ALDH1A2, PURA, ISL1, SUV39H1, SPC25, NRGN, OIP5, BUB1, DBF4, GINS1, TBL1XR1, PCSK5, PTGER3, KIFC1, CENPN,
SMAGP, RRS1, HELLS, KATNA1, CA12, UCHL5, CCT2, PRKCB, NDC80, NOL11, HOXA11, NAE1, STK10, GRB14, PLA2G2A, NUP85, SHCBP1, IFI16, SDC2, PSMA2, COMMD8, HSP90AA1, NPM1, EIF4G1, DSCC1,
SERPINA1, SOBP, MAGEA3, SSX2IP, GLIPR1, CXCL8, KIF15, PSRC1, BARD1, ETS1, TSEN2, TMEM100, MAGEA12, SPRR3, CA2, VCAN, CENPU, ITGA6, TMEM176B, GEMIN2, TERF1, PTCH1, TAF5, CRLF3, NUTF2,
SACS, FKBP5, PSMD11, AK4, ZC3HAV1, PKIA, CDC25A, CCNF, RPP40, FEN1, PPIG, GALNT6, PLK1, ARHGDIB, NEK2, TXNL4B, GINS3, CEBPZ, MCM10, BRD7, WDR43, YEATS4, NDUFAF4, MFAP4, TMT1A,
MAGEA6, HPF1, RRP15, RAB21, REG1B, HMGB1, NES, KRT19, ANO1, NUP37, ARHGAP19, MRPL16, TMPO, ASF1A, PARP2, PBK, MGP, PSMD6, CHODL, CBFB, BORA, TIMM9, KIF20A, CIRBP, AUTS2,
IL13RA2, PDE3B, PFKFB3, LAMP5, DLAT, CDKN2C, HSPD1, PRPF4, GLUL, KHDRBS3, KCNMB4, GATAD2A, DTX4, POLE2, HEATR1, PTPN4, LYZ, MSH2, SERPINB4, PLIN2, AIDA, GINS2, L1TD1, MAOA, ARHGAP5,
ESR1, NUCKS1, NEIL3, HMMR, AMMECR1, GSPT2, CITED1, PWP1, LIPT1, ARHGAP26, LAPTM5, HBB, ARFGEF1, RGS5, RBM34, TCN1, HS3ST1, FBXO5, IGFBP5, CIAPIN1, ALOX5, CNOT2, ATAD2, CRYZL1, NCAM1,
PF4, LMNB1, SAP30, SUB1, HNRNPA1, LRRFIP1, SMC2, SMYD2, GSTA1, UMPS, DEFA5, MATN2, ME2, TPK1, RIOX2, EXO1, SPP1, GALNT3, RFC5, HOXC6, NUDT11, CDC42EP4, PLAAT4, POLG2, GPX2,
SRP72, NUDT4, DYRK2, JPT1, PRIM1, F13A1, MUC4, SAMHD1, GABPB1, TYROBP, NREP, IGFBP2, SLC2A1, PPBP, CDCA4, POLR1E, OLFM4, HERC5, POLR3B, HK2, VRK1, LMO2, ANP32E, HMGB2, MIS18A,
ZW10, RFC3, DLGAP5, DUOX2, COMMD10, RACGAP1, HNRNPA0, CENPE, HILPDA, CYP4B1, KIF18A, ITM2C, PA2G4, AHNAK, NUP107, NHERF1, GATM, NCAPH, MRPL15, CHEK2, SNTB2, PSMC6, RAD23B

Down-regulated or lower (244):
ABCA2, ABCC1, ABCC3, ABCG1, ABHD4, ACADVL, ACOT9, ACTA2, ADAMDEC1, AGR2, AGTR1, AHNAK2, AK1, AKAP9, AKR1A1, AKR1B1, ALAS1, ALCAM, ALDH3B1, AMIGO2, AMOTL2, ANKRD27, APOD, ARHGAP22, ARHGAP29,
ASNS, ASS1, ATF3, ATF4, ATP6AP1, ATP8B1, AXL, AZGP1, BASP1, BCAM, BCL2L1, BEX3, BIK, BIN1, CALML5, CAPNS1, CBS, CCN1, CCN5, CCNL2, CD46, CD59, CDKN1A, CDKN2A, CHAC1,
CHI3L1, CHST15, CLU, COCH, COG7, COL11A1, COL18A1, COL9A2, COMP, COMT, COPA, CSF1, CTSA, CTSD, CXADR, CXCL13, CXCL9, CYP51A1, DAPK1, DDAH1, DDIT4, DEGS1, DHCR24, DHCR7, DSP,
DUSP1, DYSF, E2F2, EGR1, EGR3, EPHX1, EPS8L2, ERBB3, EREG, FBN2, FDPS, FLG, FN1, FOSB, GADD45A, GAS6, GLS, GNAI1, GOLT1B, GPER1, GPX4, GRAMD2B, GRN, GSTP1, HDLBP,
HEXA, HMG20B, HMGCS1, HSD17B11, HTRA1, IDI1, IDO1, IFITM2, IFITM3, IFRD1, INSIG1, IPO13, ITGAV, JAG1, JUNB, KCNN4, KRT14, KRT17, KRT7, KRT81, KYNU, LAMB2, LAPTM4B, LITAF, LRP10,
LRRC15, LRRC8D, LSS, LTBR, MET, MGAT4B, MICAL1, MICAL2, MLPH, MMRN1, MSMO1, MVP, MYH9, MYO6, NAPA, NEFH, NEU1, NOTCH1, NPC1, NPC2, NPDC1, NPIPA1, NPIPB3, NPY, NR4A1,
NR4A2, NUCB1, NUPR1, NXN, OBSL1, ORAI3, P4HTM, PACSIN2, PAPSS2, PDE4DIP, PDK4, PEG10, PER1, PERP, PHGDH, PHLDA2, PHYH, PIEZO1, PIEZO2, PILRB, PKM, PLAU, PLD3, PLPP2, PLS3,
PLXNB2, POLR2L, PPL, PPP1R15A, PRSS8, PSAT1, PTPRM, PXDC1, QPCT, RABAC1, RABGAP1, RELB, RGS1, RGS16, S100A7, SAT1, SCD, SCGB2A1, SCNN1A, SELE, SEMA3B, SFXN3, SGCE, SH3BP4, SIK1,
SLC2A6, SLC67A1, SLC7A1, SLC7A5, SMCO4, SMPDL3A, SNAP25, SNCA, SPATA20, SPOCK1, SQLE, SQSTM1, ST6GALNAC2, TARBP1, TBC1D8, TCEAL9, TCTA, TIE1, TIPARP, TM4SF1, TM9SF2, TNFAIP2, TNFRSF10B, TNS3, TOX3,
TPCN1, TPM2, TPP1, TRAPPC6A, TRIB3, TSPAN4, TSPO, TUBA4A, TXLNA, VAT1, VEGFA, YME1L1, YPEL5, ZBED2, ZFP36, ZKSCAN1, ZNF160, ZNF91, ZSWIM8

Set: Gatifloxacin
